Organism: Homo sapiens
Source: Harmonizome dataset LINCS L1000 CMAP Chemical Perturbation Consensus Signatures
Set type: small molecule perturbation
Association: gene-small molecule associations by differential expression of gene following small molecule perturbation
Measurement: gene expression by L1000 assay

Increased expression (3):
- FOSL1 (FOS like 1, AP-1 transcription factor subunit)
- TIPARP (TCDD inducible poly(ADP-ribose) polymerase)
- SESN1 (sestrin 1)

Gene list: BML-259
